Medroxyprogesterone acetate_A-172
Homo sapiens, Harmonizome dataset Tahoe Therapeutics Tahoe 100M Perturbation Atlas

Medroxyprogesterone acetate perturbation in A-172 cell line (Tahoe Therapeutics)

Set type: drug perturbation
Association: gene-drug perturbation associations by differential expression of gene following drug perturbation
Measurement: gene expression by RNA-seq

Increased expression (100):
PODXL, PLAT, LOX, GAPDH, TRIO, COL5A1, LOXL2, NAV1, THBS2, AKAP12, DCBLD2, MYADM, P4HB, ITGA3, FLNA, ABCA1, SERPINE1, LDHA, EEF1G, PDIA3, FLNB, PKM, EGFR, CD44, TANC2,
L1CAM, C1D, SEPTIN9, EEF2, MYH9, FTH1, SIPA1L3, NCOR2, LOC112694756, PTPN14, EFNA5, NFE2L1, CD99, DCLK2, ERRFI1, SPTBN1, PALM2AKAP2, RRM2, NAV2, ITGA2, DKK3, MPRIP, RPS6KA2, PGK1, GSE1,
MKI67, HIPK2, ITPR3, UAP1, CTSB, BCL2L1, SYTL3, MTCL1, MICAL2, GANAB, DGKG, PRKAG2, DNMBP, PLEC, MEF2D, OSMR, CACNA2D3, KLF7, PFKP, FOSL1, EPAS1, DOCK5, BACE2, TRAM2, SLC6A6,
NDRG1, RNF144A, CD59, RUNX1, YEATS2, ANKRD36, BHLHE40, IGF2BP3, HIVEP3, ADGRE5, SFTPA2, NT5E, MCL1, PLXNA2, HS3ST3A1, EGLN1, MRC2, ADAM9, ASAP2, ARHGEF10, SLC22A23, COPG1, PRKCE, FKBP10, NFASC

Decreased expression (100):
TMSB10, VIM, HSPA5, PTMA, S100A10, FBN1, AHNAK, IFIT3, LMNA, IFIT2, SOD2, ABI3BP, ZFP36L1, TPT1, FTL, CALM2, CALM1, SQSTM1, TMSB4X, ZC3HAV1, MT2A, HSP90AB1, SEMA5A, SERPINE2, TAX1BP1,
DIRAS3, B2M, SAMD9, RSAD2, UBC, YWHAZ, MARCKS, COL3A1, COL1A2, HNRNPH1, HSP90AA1, HLA-B, OGA, IFI16, SP100, RPS24, IFIH1, GARS1, AUTS2, RIGI, COL8A1, CDC42EP3, MSI2, KCNQ5, CANX,
SPAG9, NUCKS1, NAP1L1, KDM3A, RABGEF1, GPC6, PARP14, TPM1, STAT1, ARL6IP1, KCNMA1, HSPB1, TAGLN2, MAP1B, RBMS3, RRBP1, P4HA2, CSTB, ARID4B, ANKRD10, IER3, MAP3K2, MXI1, VCL, MEIS2,
IGFBP3, RPL19, WTAP, GOLGA4, HLA-C, ISG15, B4GALT5, SDK1, TFG, MT1X, MAP4K4, ITGB1, AFF4, WARS1, FNDC3A, RPS6KC1, EIF1, FMNL2, CDH2, RPS19, HILPDA, PRRC2C, PJA2, TNIP1, ZFAND3
